Organism: Homo sapiens
Source: Enrichr library LINCS L1000 Chem Pert Consensus Sigs
Set type: genes differentially expressed after treatment with a drug or compound
Resource: https://maayanlab.cloud/sigcom-lincs/#/Download

Up-regulated or higher (247):
ADAM19, GINS1, GALNT6, RABEP2, SCAF4, SPOCK1, NKX3-1, MYBL1, SERPINA7, GALNT7, DEGS1, PRKAR2B, TFPI2, PEMT, ITGA4, DBN1, MAGEA6, ACAD8, GNAS, ARG2, GNA11, ITFG1, PRC1, RUFY3, TMEM258,
ACADVL, IL32, SDC3, SFRP1, FHOD3, STMN1, RSRP1, EIF5A, JMJD6, LY6E, ESYT1, CANT1, HSPA8, ALCAM, PDCD5, RND3, KLK2, GZMA, PCSK6, PLA2G12A, TBC1D4, LMNB1, RCN1, VDAC1, FNDC3B,
LDOC1, TGM2, CCL2, HYOU1, CTBP2, SPP2, TBX3, MAF, SCGB2A2, SERPINE2, IGFBP6, ESPL1, POLR3K, AMIGO2, TIMM13, TOX3, HBB, SOX11, PLAAT3, TDRD12, THSD7A, FARP1, BAD, SLC25A13, LIMCH1,
KIF20A, APOH, TMPO, AXL, CSF2RB, TBCB, CKS2, FEN1, EPCAM, CHN2, NXF3, RELN, EPHX2, NT5E, TNS3, ELAC2, FAM13A, PDGFC, NVL, EPB41L4B, CAMK2N1, OGFOD3, GLA, RNH1, GZMB,
CYP2E1, PMM2, LMNB2, PRAME, ACSM3, CCL21, HSD17B6, HLA-DOB, BEX1, FBXO21, NPY1R, PXN, GTSE1, CTPS1, BCL11A, CXCL12, SCML1, RAI14, NFE2L3, LSM5, JCHAIN, DPY19L1, GOLM1, MAGEA3, CD200,
IGF1, MSH6, TSPAN13, NELL2, PRKCB, PPBP, DNAJA3, AZGP1, GZMK, ADGRL2, CAV1, NKG7, CXCL13, TBL1XR1, DNASE1L3, TFF3, KRT8, CRNKL1, ALB, TMSB15A, SELENBP1, UBE2C, ITIH3, PLEK, RFX5,
SCGB1D2, ARNT2, LYZ, DENND1B, PNN, KIF18B, PDE10A, MTMR1, ANXA3, XCL1, TOR1A, C4BPA, NCAPD3, TOP2A, ROBO1, MMP9, PLAAT4, STK39, TRPM4, PGRMC2, KLRF1, DTL, CCDC86, PCNA, GNG11,
RPL10, VCAM1, SLCO1B3, LEPR, IFI27, SRGN, SH3BP4, KLK3, HBD, KRT18, FBXO5, CLIC2, CCL19, POLG2, INSM1, SERPING1, ANPEP, NDC80, CXCL9, NPDC1, PCLO, TBC1D9, LARP4, P3H2, SMS,
LAMC1, PENK, COX17, IGFBP2, GOLGA8A, TIMELESS, SLCO3A1, TMEM131, MELK, NMU, PPA2, FGFR2, MSL2, ZNF318, ZNF532, PLA1A, HHEX, PLXNA1, PRG2, NETO2, TNFRSF25, SPON2, LGR5, RACGAP1, TYMS,
AVEN, KRT19, CCL5, PSRC1, SLC24A3, RARRES2, BCHE, PAN2, MFSD1, DDAH1, RTN1, ZWINT, FABP6, APMAP, PLA2G4A, MAGEA12, ACTN1, FUT1, AKAP12, MAD2L1, EXT1, PAFAH1B1

Down-regulated or lower (245):
ABHD4, ACTB, ADA2, AGT, AHNAK2, AK1, AKIRIN1, AKR1C1, AKR1C2, AKR1C3, ALDH3B1, AP1S2, APBB2, APOD, AQP1, AQP3, AQP4, ASPA, ATF3, ATF4, ATP6V1F, ATP6V1G1, BAALC, BBOX1, BIN1,
BTG1, C1QTNF3, CASP10, CAST, CCDC170, CD14, CD34, CD58, CD59, CD82, CD99, CDCA4, CDKN1A, CGRRF1, CHAC1, CHGB, CHI3L2, CHL1, CHMP1B, CLDN10, COG5, CRCT1, CSGALNACT1, CSTB, CTSS,
CXCL2, CXCL3, CXCL8, CYB5R1, CYP1A1, CYP1B1, DAPK1, DAZAP2, DDIT3, DHRS2, DIRAS3, DLD, DLK1, DNAJB2, DUSP6, E2F2, EDNRB, EIF3E, EIF4EBP1, ELF3, ELL2, EMP1, EPAS1, EREG, EVI2A,
F3, FABP5, FABP7, FAM107A, FBXO2, FGFR3, FKBP14, FN1, FOSL2, FOXC1, GAPDH, GASK1B, GATM, GBP2, GGA1, GLUL, GNAI1, GPM6A, GPM6B, GPRC5A, GPRC5B, GSTP1, HMGCS2, HMOX1, HOPX,
HTRA1, ID3, IER3, IFIT3, IFRD2, IL1RN, INAVA, INHBB, IRF5, IRF6, JAM2, KCNJ16, KDELR3, KLF2, KLF9, KRAS, KRT17, KRT5, KRT6A, KRT6B, KYNU, LEPROT, LGALS3, LRRC17, LY6D,
LY86, LYPD3, MAP1LC3B, MAP7, MCTP1, METRN, MKNK1, MOAP1, MYBPC1, NAMPT, NEU1, NIP7, NOTCH3, NQO1, NR1D2, NRIP3, NTRK2, OAS1, OPHN1, OXA1L, PCSK1, PDE4B, PDE4DIP, PDGFD, PEG3,
PELI1, PERP, PGC, PI3, PIGR, PKM, PLIN3, PLP1, PLPP3, PMP2, PPP1R15A, PRDX1, PROM1, PTP4A1, PTX3, PUF60, QDPR, RAB11FIP1, RBM34, RGCC, RHOB, RIOK3, RMND1, RNASE1, RNF167,
RNPS1, RRAGD, S100A10, S100A2, S100A7, S100A9, S100P, SASH1, SASH3, SAT1, SCRG1, SDC2, SERPINA3, SERPINB3, SERPINI1, SGCB, SGPP1, SH3BGR, SIRT3, SLC12A7, SLC1A3, SLC2A3, SLC5A6, SLC7A11, SLC7A7,
SLPI, SNAP25, SOD2, SPARCL1, SPATS2L, SPINK1, SPINK2, SPON1, SPP1, SPRR1A, SPRR1B, SPRR2B, SPRR3, SPRY2, SRC, SST, SWAP70, TACC1, TANK, TBX2, TCTA, TLR4, TLR7, TMBIM1, TMEM38B,
TMEM47, TMOD1, TNFAIP2, TNFAIP6, TNIP1, TRAF3IP2, TRIM29, TRIP6, TUBB2A, UPP1, VAT1, VSIG4, VSNL1, WBP2, ZBTB43, ZFP36, ZFP36L2, ZIC1, ZMAT3, ZNF277

Set: Ropinirole
